# SLC23A2

Organism: Homo sapiens
Source: CM4AI KOLF21J CRISPRi Gene Perturbation Atlas, Harmonizome

Up-regulated genes (295):
ABCA4, ABCD2, ACKR2, ACOT1, ADGB, ADRB3, AGR2, AJM1, ALMS1, AMIGO2, ANKRD28, APBA1, APBA3, APEX2, APRT, AQP11, ARHGAP36, ARHGEF4, ASCL3, ASPNAT, ATP1A4, AXDND1, BGN, BHLHE40, BRDT,
BSX, BTNL8, C20orf204, C6orf118, C7, CASP4, CATSPERQ, CCL25, CCNB3, CD34, CERK, CGB7, CHRNG, CHST5, CIDEA, CLCNKA, CLEC19A, CLEC20A, CLEC4A, CLIP2, CMPK2, CNTF, CNTNAP4, COG3, COL17A1,
COXFA4L2, CRB1, CREB3L3, CREB5, CSAG1, CSRP3, CTF1, CYP2D6, DCAF12L1, DEMA1, DKK4, DNAJC5G, DPP8, DQX1, DSC1, DYNC1I1, EMP3, EXOC1L, EXOC3L1, F2, FAM151A, FAM177B, FAM180A, FAM221B, FAM90A12,
FATE1, FCRLB, FGF9, FRMD7, GAL, GAL3ST2, GALK2, GARIN1A, GC, GDPD4, GET4, GFI1B, GFY, GJB3, GKAP1, GLO1, GOLT1B, GPNMB, GPX5, GRIN3B, GSTA2, H3C3, HAL, HBA1, HBA2,
HLA-DQA1, HMGB1, HPD, HPX, HSD17B12, HSF1, HSPA6, IGF1, IGIP, IGSF10, IL18R1, INTS3, IRAG2, ITGA11, ITGAM, ITIH2, KAZN, KCNA2, KCNA6, KCNK2, KCNK7, KCTD21, KIF19, KIRREL2, KLC2,
KLHL1, KRTAP4-1, LANCL3, LCK, LMNTD2, LOX, LRG1, LRRC46, LTB, LTV1, LY6G6C, LY6G6D, LY6L, MCF2L, MFAP5, MLC1, MS4A12, MS4A18, MUC17, MUCL3, MX1, MYADML2, MYH15, MYL10, NAA11,
NAPSA, NCAPH, NCOR1, NDRG1, NKX3-1, NLK, NLRP5, NMUR1, NOM1, NOX3, NUDCD3, NYAP2, OAZ3, OGFOD1, OR2A7, ORMDL2, OVGP1, P2RX7, P2RY12, P2RY13, PCBP1, PCDH20, PCDHB15, PCDHGA1, PCDHGB4,
PDCD1LG2, PDZD9, PHETA2, PIK3C2G, PIK3CD, PIM2, PKD2L1, PLAA, PLCXD3, PLEKHF1, PLGLB2, PON1, PPARG, PPM1N, PRDM12, PRELP, PRR15L, PRR27, PRRT1B, PSG3, PTGER4, PTPN12, PTPN20, PTPRQ, RAB13,
RAD54L2, RBBP8NL, RESF1, RGSL1, RIBC1, RIPK3, RNF13, RPL24, RSF1, SACS, SCARA3, SCGB1A1, SCNN1B, SEC14L2, SERF1B, SERPINE3, SERTAD1, SH2D6, SH2D7, SH3BGRL3, SH3TC2, SHISA4, SIAH3, SIPA1L1, SLC13A2,
SLC15A5, SLC1A7, SLC22A25, SLC22A7, SLC25A45, SLC2A7, SLC30A4, SLC35D3, SLC37A2, SLC44A4, SLC4A1, SLPI, SMARCE1, SMCO2, SNRNP70, SOCS6, SON, SPMIP3, SRXN1, SSC5D, STING1, STOML1, STOML3, STX11, TAF1L,
TBC1D3L, TBX15, TBX3, TDG, TEDDM1, TEX29, TFRC, TIAM1, TIFAB, TIMP3, TMEM176B, TMEM255A, TMEM266, TMEM276-ZFTRAF1, TMEM40, TMEM82, TMPRSS11E, TMPRSS11F, TMPRSS4, TNFRSF13B, TNR, TPM2, TRDMT1, TREM2, TRO,
TRPC7, TTC1, TUBB8, TWIST1, TYROBP, UBE2Z, UPK3A, UROC1, UTS2R, UXT, VAX2, VN1R2, WDFY1, WNT9B, ZBTB26, ZKSCAN4, ZNF248, ZNF446, ZNF556, ZNF98
